# CPC006 PC3 24H-troglitazone-10.0

Organism: Homo sapiens
Source: Enrichr library LINCS L1000 Chem Pert
Set type: genes differentially expressed after treatment with a drug or compound
Resource: https://clue.io/

Up-regulated or higher (42):
DIPK2B ITCH ALDH1A3 NPEPL1 LILRB3 URI1 CYSLTR2 AZGP1P1 MYO1F RPA1 REEP4 HLTF APOE PTPRC ST8SIA3 IL16 CAPZA2 NUBP2 HNRNPH3 LGR5 ATF1 CYP2R1 PTK2B BGN SMNDC1
GAS2 BLCAP IGHM RREB1 ASRGL1 ASXL2 TCF12 DNASE1L1 DPF2 ATP6V1E1 HOMER2 TNFAIP8 SDC1 IFT81 ZNF451 ASB4 HEBP1

Down-regulated or lower (16):
ARHGAP25, ATG3, BHLHE40, CASP6, CCHCR1, DENR, DUT, FPGS, FTSJ1, GRN, IQGAP1, KDSR, KRT84, PDE4DIP, ZSCAN2, ZSCAN5A
